Rucaparib (phosphate)_NCI-H2030
Homo sapiens, Harmonizome dataset Tahoe Therapeutics Tahoe 100M Perturbation Atlas

Rucaparib (phosphate) perturbation in NCI-H2030 cell line (Tahoe Therapeutics)

Set type: drug perturbation
Association: gene-drug perturbation associations by differential expression of gene following drug perturbation
Measurement: gene expression by RNA-seq

Increased expression (100):
- FTH1 (ferritin heavy chain 1)
- TPM3 (tropomyosin 3)
- PABPC1 (poly(A) binding protein cytoplasmic 1)
- EEF2 (eukaryotic translation elongation factor 2)
- WDR43 (WD repeat domain 43)
- PPP3CA (protein phosphatase 3 catalytic subunit alpha)
- HSP90AA1 (heat shock protein 90 alpha family class A member 1)
- IGF2 (insulin like growth factor 2)
- AKAP12 (A-kinase anchoring protein 12)
- CRIM1 (cysteine rich transmembrane BMP regulator 1)
- ZFAND3 (zinc finger AN1-type containing 3)
- HSP90AB1 (heat shock protein 90 alpha family class B member 1)
- EEF1A1 (eukaryotic translation elongation factor 1 alpha 1)
- HSPA8 (heat shock protein family A (Hsp70) member 8)
- HNRNPA2B1 (heterogeneous nuclear ribonucleoprotein A2/B1)
- NPM1 (nucleophosmin 1)
- TPD52 (tumor protein D52)
- UBR5 (ubiquitin protein ligase E3 component n-recognin 5)
- RTN4 (reticulon 4)
- ZNF292 (zinc finger protein 292)
- MACF1 (microtubule actin crosslinking factor 1)
- ANKRD11 (ankyrin repeat domain 11)
- PTK2 (protein tyrosine kinase 2)
- RPS4Y1 (ribosomal protein S4 Y-linked 1)
- GLS2 (glutaminase 2)
- AP2B1 (adaptor related protein complex 2 subunit beta 1)
- CCNL1 (cyclin L1)
- SPTBN1 (spectrin beta, non-erythrocytic 1)
- ITGB1 (integrin subunit beta 1)
- ACTG1 (actin gamma 1)
- CYRIB (CYFIP related Rac1 interactor B)
- HDGF (heparin binding growth factor)
- SPAG9 (sperm associated antigen 9)
- RPS12 (ribosomal protein S12)
- PUM1 (pumilio RNA binding family member 1)
- TFPI2 (tissue factor pathway inhibitor 2)
- KMT2E (lysine methyltransferase 2E (inactive))
- USP3 (ubiquitin specific peptidase 3)
- APP (amyloid beta precursor protein)
- POTEF (POTE ankyrin domain family member F)
- SF3B1 (splicing factor 3b subunit 1)
- ERRFI1 (ERBB receptor feedback inhibitor 1)
- YBX1 (Y-box binding protein 1)
- ENO1 (enolase 1)
- PSMD14 (proteasome 26S subunit, non-ATPase 14)
- RASAL2 (RAS protein activator like 2)
- HNRNPA1 (heterogeneous nuclear ribonucleoprotein A1)
- P4HB (prolyl 4-hydroxylase subunit beta)
- FLNA (filamin A)
- MKLN1 (muskelin 1)
- PAWR (pro-apoptotic WT1 regulator)
- DNAJC5 (DnaJ heat shock protein family (Hsp40) member C5)
- BIRC3 (baculoviral IAP repeat containing 3)
- JAK1 (Janus kinase 1)
- BRD2 (bromodomain containing 2)
- RBM39 (RNA binding motif protein 39)
- AKAP13 (A-kinase anchoring protein 13)
- CNOT1 (CCR4-NOT transcription complex subunit 1)
- GPRC5A (G protein-coupled receptor class C group 5 member A)
- RPS2 (ribosomal protein S2)
- NFAT5 (nuclear factor of activated T cells 5)
- TOP2A (DNA topoisomerase II alpha)
- LPP (LIM domain containing preferred translocation partner in lipoma)
- KIF5B (kinesin family member 5B)
- FGB (fibrinogen beta chain)
- UBAP2L (ubiquitin associated protein 2 like)
- NUP58 (nucleoporin 58)
- RPL3 (ribosomal protein L3)
- MLLT10 (MLLT10 histone lysine methyltransferase DOT1L cofactor)
- MBNL1 (muscleblind like splicing regulator 1)
- PCBP2 (poly(rC) binding protein 2)
- PPP1R15A (protein phosphatase 1 regulatory subunit 15A)
- NCKAP1 (NCK associated protein 1)
- FAM168A (family with sequence similarity 168 member A)
- EIF4G2 (eukaryotic translation initiation factor 4 gamma 2)
- NUP153 (nucleoporin 153)
- CTNNA1 (catenin alpha 1)
- FXR1 (FMR1 autosomal homolog 1)
- HNRNPC (heterogeneous nuclear ribonucleoprotein C)
- TBC1D8 (TBC1 domain family member 8)
- DHX15 (DEAH-box helicase 15)
- HLA-A (major histocompatibility complex, class I, A)
- BCLAF1 (BCL2 associated transcription factor 1)
- MAP1LC3B (microtubule associated protein 1 light chain 3 beta)
- WAC (WW domain containing adaptor with coiled-coil)
- DYRK1A (dual specificity tyrosine phosphorylation regulated kinase 1A)
- ELL2 (elongation factor for RNA polymerase II 2)
- BNIP3L (BCL2 interacting protein 3 like)
- EIF4A3 (eukaryotic translation initiation factor 4A3)
- PDIA6 (protein disulfide isomerase family A member 6)
- CXCL8 (C-X-C motif chemokine ligand 8)
- DSCAM (DS cell adhesion molecule)
- BRD4 (bromodomain containing 4)
- SF1 (splicing factor 1)
- ADAM17 (ADAM metallopeptidase domain 17)
- MYH9 (myosin heavy chain 9)
- OSBPL9 (oxysterol binding protein like 9)
- DENND4A (DENN domain containing 4A)
- PUM2 (pumilio RNA binding family member 2)
- YTHDC1 (YTH N6-methyladenosine RNA binding protein C1)

Decreased expression (100):
FTL, TMSB10, HSPA5, VIM, COXFA4L3, PDE4D, MT2A, GAPDH, BASP1, S100A10, PITPNC1, IER3, RPLP1, EIF1, THSD4, S100A6, ROBO2, GRAMD1B, CALM2, TPT1, OSMR, CYP1B1, RPS24, BICC1, CALM1,
ARHGAP26, PYGL, TXNRD1, SVIL, PHLDB2, PM20D1, PTMA, RPL31, RPL23, RPL19, TPM4, PARK7, LDHA, SERF2, FAM107B, SCD, VDAC1, NFE2L2, TM4SF1, RPS23, LANCL1, TFPI, IGFBP3, YWHAZ, NHS,
LGALS1, IGFBP4, NPC1, RPL34, ASTN2, KCNMA1, H1-0, VCL, BMP5, RPL35A, YWHAB, SOX4, MAP3K20, PLOD2, LOC102724023, IMMP2L, ZBTB20, KYNU, HMGA2, NCOA7, CMIP, CCT4, EFNA5, BLTP2, RPS5,
TAF15, SHANK2, UQCRQ, RPS15, NAALADL2, SRP14, GCC2, RPS21, NPEPPS, ZMYND8, BPTF, RPL36A, CCDC68, PGK1, TUBB, EHBP1, AP3B1, CAVIN1, BTG1, MARCKS, NAV3, PRSS23, CUX1, GSTP1, ARPC5
